Set: Throughput Molecule Screening Nrf2-Dependent GSE130294 4
Species: Mus musculus
Database: Enrichr library RNAseq Automatic GEO Signatures Mouse
Study: GSE130294
Set type: genes differentially expressed between conditions of a GEO RNA-seq study

Up-regulated or higher (250):
Tmem117 Mllt11 Kdsr Rida Rtn4 Tpd52 Slc7a1 Akr1c13 Cyp2j6 Pik3cb Apobr Tubgcp4 Dnmt3l Nedd4l Cbr3 Rangap1 Medag Ptgs2 Pitpnm1 Chpf2 Fbxo30 Gsta4 Msantd3 Chac1 Hmga2
Aopep Tmem33 Alcam Ogg1 Zwint Fam13a Gda Slc7a11 Abcb6 Rhbdd1 Gm15280 Tedc2 Nup93 Slc48a1 Mfsd6 Raf1 Abcc4 Atic Aldh3a1 Cgnl1 Slc1a4 Slc22a4 Twf1 Me1 Tmtc4
Nck2 Gstm1 Hvcn1 Ago3 Pfn2 Serpinb6a Pir Plxnb1 Hspa4l Hspb1 Slc38a1 Abcd4 Atf5 Ngf Diras2 Ptprn Arhgap44 C1galt1 Rab3ip Dennd4c Gss Ptgr3 Nyx Taldo1 Abcb1a
Mgat5 Txnrd1 Kif2a Lrrfip2 Ypel5 Itgb3 Nars1 Entpd5 Slc6a9 Epb41 Xrcc5 Ptgr1 Hsph1 Zfp746 Ide Calr3 Map1a Map7d2 Gm15459 Ube2o Zfand2a Psmd5 Ifrd1 Ampd3 Niban2
Xylt1 Chordc1 Gstp2 Tshz1 Foxq1 Slc20a2 Slc22a23 Atp1a1 Slc20a1 Osgin1 Gpr137b Pacsin2 Tmem209 Spring1 Akr1c18 Mak16 Hsp90aa1 Cyb5a Por Adh7 Hmox1 Flvcr1 Blvrb Srxn1 Mfap3l
Abcc1 Mthfd2 Zfp706 Jade3 Psmd14 Nomo1 Hsf2 Hmga1b Nefm Plpp2 Ghitm Hgsnat AI314180 Mafg Acadl Rab31 Zdhhc18 Lrp8 Pgd Gsr Camk1d Nploc4 Pla2g4a Cars1 Aars1
Dnajb4 BC005537 Vash2 Rusc2 Hyou1 Gbe1 Cdk2ap2 Trdc Mcm7 Hmga1 Rnf128 Lpin2 Panx1 Layn Cyb5r1 Ndc1 Ywhag Itga6 Dusp18 Gclm Psma5 Pafah2 RP24-560O24.2 Reep3 Cdh2
Ptprs Mthfd1l Trib3 Ezr Tnfrsf23 Cers2 Cat 5031439G07Rik G6pdx Stk10 Psme4 Psmd11 Sqstm1 Ddx21 Opn3 Procr Kcnh1 Gdf15 Tbx18 Dnajc2 Eaf1 Gclc Hspa9 Gja1 Pip4p2
Prdx6 Nqo1 Mapk9 Htatip2 Hoatz Slc3a2 Heph Arnt2 Gsta3 Tmem62 B3galnt2 Asns Dusp4 Pgrmc1 Slc35e4 Aldh2 Cacybp Cpne2 Tent4b Psmd1 Leprotl1 Slc7a5 Hspb8 Unc5b Prdx1
Golim4 Met Gstp1 Mapk6 Cgas Rab10 Emp1 Tes Nptx1 Esd Plxna1 Ednrb Macir Klhl21 Gfod1 Ephx1 Hid1 Cnbp Adgra3 Rbpms2 Cd24a Gsto1 Slc43a2 Fosl1 Psat1

Down-regulated or lower (250):
Col8a1 Cxcl12 Bicc1 Ppp1r3b Saa3 Hs6st2 Ripor3 Emc2 Tpst1 Rgl1 Thra Igfbp5 Ube2l6 Serpina3f Arsj Adk Tead3 Mylk Ebf1 Gatd3a Ptx3 Kank1 Fgfr2 Jak2 Rrad
Acta2 Rsu1 Gm2a Rspo2 Rerg Fas Ptn Cacna1c Tapbp Tpm1 Ndrg3 Cygb Vcam1 Cx3cl1 Anapc5 Fbln5 Gsdmd Abhd14b Tmem176b Arhgap18 Maf Bace2 Egfr Pid1 Tifa
Traf3ip2 Pccb Tgfb1i1 Col24a1 Relb Vamp2 Fam20a Sgpp1 Timp3 Rnd3 Sec16b Adamts10 Psmb10 Map4k3 Pamr1 Lima1 Plat Atraid Lix1l Vgll3 Plgrkt Hoxb13 Gas6 Sfrp2 Maged2
Nod1 Amotl2 Septin11 Gbp2 Smoc2 Phyhd1 Srpx Zfp395 Lcn2 C2 Arhgdib Psme1 Lrrn4cl Gpx1 Lgals9 Eng Spats2l Pdlim5 Arhgef25 Serpina3i Wdr6 Islr Enpp5 C1rb Shfl
Anxa3 Thbs1 Trib2 Coq8a Gpc4 Pear1 Pla2g15 Rspo3 Fst Tap2 Dclk1 Igsf10 Klhl13 Dync2li1 Nedd9 Lum Cdc42ep5 Dkk3 Prelp Ssbp2 Lifr Cnn2 Plekhf1 Mgst3 Appl2
Wnt5a Irak3 Dse Cxcl16 Serpina3h Adamtsl3 Arhgef10 Nfkbia Nkd2 Usp53 Cp Mfap5 Plscr4 Clec11a Pcdh18 Birc3 Dpep1 C1rl Serpina3g H2-Q4 Megf6 Tmem176a Ophn1 Lbp Serping1
Zfp512b Sfrp1 Cxcl5 Tpm2 Il33 Tspan6 Icam1 Alpk1 Csrp1 Il11ra1 Anxa6 C1ra Zfp949 Slc39a13 Tmx4 Acadsb Slc1a3 Tagln Prps2 Lgi2 Cxcl1 Igdcc4 H2-T22 Loxl3 Apod
Nek6 Ccl2 Magee1 Sesn1 Stat1 Plekhh2 Samhd1 Gxylt2 Pik3ip1 Gm43302 Mmp9 Pak1 Apbb1ip Wfdc17 Ccl9 Tnfaip3 LHFP Sema3b Plaat3 Ikbip Vegfd Rab3d Ccl7 Emilin2 Fbxo27
C3 Ccdc102a Ubtd2 Rab9 Psmb8 B4gat1 Cyba Efemp1 Calhm5 Snai2 Gpr176 Palld Cfb Axl C1s2 Acat1 Tent5a Tnip1 Angpt1 Epha4 Rigi Nnt Ccn1 Rhoj Ikbke
Tgfb3 Npy1r Tle2 Atxn1 Lmcd1 Zfp521 Nfkb1 Cyp7b1 Fstl1 Ccl5 Oxct1 Sim2 Ugcg Glb1 Prrx1 Fgf10 H2-T23 Arhgef28 C1s1 Tmem45a Camkk2 Klhl5 Adam33 Vcl Cdh11
